CRCGN014_HEPG2_24H:G24
Homo sapiens, Harmonizome dataset Carcinogenome Chemical Perturbation Carcinogenicity Signatures

nitrobenzene 41.2 um perturbation at 24 h in HEPG2 (Carcinogenome)

Set type: small molecule perturbation
Association: gene-small molecule perturbation associations by differential expression of gene following small molecule perturbation
Measurement: gene expression by L1000 assay

Increased expression (152):
CIAO3, PPARG, P4HTM, GSTZ1, MAP7, PEX11A, IKBKE, NUDT9, C2CD2, CCDC92, NOTCH1, EVL, PPP1R13B, PLCB3, STAP2, TATDN2, MSRA, INTS3, CCL2, ATP11B, MAMLD1, BACE2, RPP38, ABCC5, KAT6A,
INPP4B, NR3C1, ADGRE5, MCOLN1, UBQLN2, SLC27A3, E2F2, SYNE2, RELB, VAV3, PFKFB4, MLLT11, KLHL21, PNKP, SMIM40, ANO3, CARMIL1, AXIN1, ADRB2, SRC, ADGRG1, MMP2, BZW2, CLDN14, POU3F3,
ACVR2B, ADGRB1, CRIPTO3, CRYBA4, MTNR1A, PLS1, KCNK1, FGF16, ABHD6, ZBTB7C, CCDC88C, EDDM3A, LPAR2, MOK, DHDDS, MYLK, AMDHD2, DOT1L, ENOX2, ARHGEF4, KLF15, RAB40C, MYRIP, GPR6, CPLANE2,
AKAP5, ZNF180, IL9, KCNJ9, ONECUT1, PCDHB13, CNTFR, NTN1, WDR4, JPH3, ANGPT4, FSCN2, TIAM1, CAMK2B, GADD45G, HEYL, CAMKV, SSTR1, LMO7, MCMBP, MAP3K10, MRLN, CLIC2, TREH, TLX1,
UGT2B10, TOGARAM1, ST7L, KLHL36, KRT36, CNTLN, FSHR, TAS2R3, HOXC5, INSL6, ZNF215, GPX5, TLR6, S100A5, GATA3, CCDC177, SLC30A3, KLF8, TTPA, POU6F2, ZIM2, CTIF, BDNF, PFKL, EVC,
BRS3, ABHD8, EDDM3B, AMHR2, LOC124906741, SH2D3C, GPALPP1, ADAM7, FGF6, OVOL3, RGL4, S1PR2, APOL5, PFKFB1, HCN4, OR2S2, PHEX, NPBWR2, FRMD1, BCL2L14, H3-4, KDM5A, MYBPC3, MYO19, CFAP46,
HES2, COL19A1

Decreased expression (51):
LDHD, HSD17B11, CCDC86, TRIB3, PCNA, TIMM9, NT5DC2, GDF15, HAT1, DUSP6, STUB1, DHRS7, CDC20, TNFRSF21, RPIA, PCCB, TLCD3A, CCNB1, DNM1L, KDM3A, NCK1, COG7, TSPAN4, ACAA1, THAP11,
CCNB2, MRPS2, PRCP, UGDH, DSG2, HEATR1, AKR7A2, DNAJA3, FAIM, LAP3, FASTKD5, GNAS, GRPEL1, PAF1, HACD3, CHKA, TM9SF3, CHMP4B, HMGCS1, IDH1, FABP5, SLC25A13, OXA1L, FHL2, SLC7A5,
YME1L1
